Organism: Homo sapiens
Source: Harmonizome dataset LINCS L1000 CMAP Signatures of Differentially Expressed Genes for Small Molecules
Set type: small molecule perturbation
Association: gene-small molecule associations by differential expression of gene following small molecule perturbation
Measurement: gene expression by L1000 assay

Increased expression (98):
- 1060P11.3
- ACTA1 (actin alpha 1, skeletal muscle)
- ACTA2 (actin alpha 2, smooth muscle)
- ACTG2 (actin gamma 2, smooth muscle)
- ADAMTS1 (ADAM metallopeptidase with thrombospondin type 1 motif 1)
- ADH1B (alcohol dehydrogenase 1B (class I), beta polypeptide)
- AK1 (adenylate kinase 1)
- AMDHD2 (amidohydrolase domain containing 2)
- ANK3 (ankyrin 3)
- ASS1 (argininosuccinate synthase 1)
- BST2 (bone marrow stromal cell antigen 2)
- BTBD3 (BTB domain containing 3)
- CAPN1 (calpain 1)
- CAPN3 (calpain 3)
- CD55 (CD55 molecule (Cromer blood group))
- CDH1 (cadherin 1)
- CLGN (calmegin)
- CLIC5 (CLIC family member 5)
- COL3A1 (collagen type III alpha 1 chain)
- CP (ceruloplasmin)
- CRIP2 (cysteine rich protein 2)
- DCLK1 (doublecortin like kinase 1)
- DCPH1 (damage control phosphatase 1)
- DDIT4 (DNA damage inducible transcript 4)
- DNAJB2 (DnaJ heat shock protein family (Hsp40) member B2)
- DPP4 (dipeptidyl peptidase 4)
- DRC9 (dynein regulatory complex subunit 9)
- ELF5 (E74 like ETS transcription factor 5)
- ENPP4 (ectonucleotide pyrophosphatase/phosphodiesterase 4)
- ERBB2 (erb-b2 receptor tyrosine kinase 2)
- FBLN1 (fibulin 1)
- FOLR1 (folate receptor alpha)
- FTH1 (ferritin heavy chain 1)
- G0S2 (G0/G1 switch 2)
- GBP1 (guanylate binding protein 1)
- GHR (growth hormone receptor)
- GPER1 (G protein-coupled estrogen receptor 1)
- GSTM3 (glutathione S-transferase mu 3)
- H1-2 (H1.2 linker histone, cluster member)
- H2AC6 (H2A clustered histone 6)
- H2BC21 (H2B clustered histone 21)
- H2BC4 (H2B clustered histone 4)
- HEBP1 (heme binding protein 1)
- IDH1 (isocitrate dehydrogenase (NADP(+)) 1)
- IFI27 (interferon alpha inducible protein 27)
- IFI44 (interferon induced protein 44)
- IFI6 (interferon alpha inducible protein 6)
- IFIT1 (interferon induced protein with tetratricopeptide repeats 1)
- IRX5 (iroquois homeobox 5)
- ISG15 (ISG15 ubiquitin like modifier)
- KANK2 (KN motif and ankyrin repeat domains 2)
- KIF2C (kinesin family member 2C)
- LAPTM4B (lysosomal protein transmembrane 4 beta)
- LRRN3 (leucine rich repeat neuronal 3)
- MAOB (monoamine oxidase B)
- MEF2C (myocyte enhancer factor 2C)
- MME (membrane metalloendopeptidase)
- MMP7 (matrix metallopeptidase 7)
- MSRB2 (methionine sulfoxide reductase B2)
- MUC1 (mucin 1, cell surface associated)
- MX1 (MX dynamin like GTPase 1)
- MYH10 (myosin heavy chain 10)
- MYO10 (myosin X)
- NFIB (nuclear factor I B)
- NR2F1 (nuclear receptor subfamily 2 group F member 1)
- OSR2 (odd-skipped related transciption factor 2)
- PCDH9 (protocadherin 9)
- PDZK1 (PDZ domain containing 1)
- PLIN2 (perilipin 2)
- PMEL (premelanosome protein)
- RHOQ (ras homolog family member Q)
- RNASE1 (ribonuclease A family member 1, pancreatic)
- S100A2 (S100 calcium binding protein A2)
- S100A4 (S100 calcium binding protein A4)
- SCD (stearoyl-CoA desaturase)
- SCGB1A1 (secretoglobin family 1A member 1)
- SELENBP1 (selenium binding protein 1)
- SELENOP (selenoprotein P)
- SELL (selectin L)
- SFTPC (surfactant protein C)
- SLC38A1 (solute carrier family 38 member 1)
- SLPI (secretory leukocyte peptidase inhibitor)
- SMPDL3A (sphingomyelin phosphodiesterase acid like 3A)
- SQSTM1 (sequestosome 1)
- SRD5A1 (steroid 5 alpha-reductase 1)
- TACSTD2 (tumor associated calcium signal transducer 2)
- TBX2 (T-box transcription factor 2)
- TCF4 (transcription factor 4)
- TFRC (transferrin receptor)
- TGM2 (transglutaminase 2)
- TMEM47 (transmembrane protein 47)
- TRAK2 (trafficking kinesin protein 2)
- TRIM2 (tripartite motif containing 2)
- TSC22D1 (TSC22 domain family member 1)
- VTCN1 (V-set domain containing T cell activation inhibitor 1)
- VWA8 (von Willebrand factor A domain containing 8)
- WFDC2 (WAP four-disulfide core domain 2)
- ZMYM2 (zinc finger MYM-type containing 2)

Decreased expression (124):
ACTN1, ADORA2B, AKR1B10, ANXA1, ARL4C, ATG3, AUTS2, AZGP1, BACE2, BEX1, CAMSAP2, CCL20, CCND2, CD200, CFB, CGRRF1, CHIC2, CLC, CNN3, COL10A1, COL6A2, COL8A2, CPE, CRABP1, CREG1,
CRELD2, CTSB, CXCL1, CXCR4, CYRIA, DICER1, DUSP4, EGR3, EIF3M, EPB41L3, EREG, ETS2, F2RL1, FBXO11, FCER1A, FEZ1, FGFR1, FMOD, FOSL1, FZD7, GJA1, GLUL, GOLM1, GPM6B, GPX2,
GPX3, H4C3, HBEGF, HLA-DQA1, HLA-DQB1, HLA-DRA, HMGB2, ID1, IPO13, ITGA4, ITGAV, ITGB5, JCHAIN, KCNJ15, KCNJ2, KDM3A, LAMP5, LPAR1, LPAR6, LRRC15, LSM5, MAFF, MAPKAPK5, MARCKS, MINDY1,
MT1M, MYBL1, NEBL, NPRL2, NPTX2, NRGN, NT5E, PDE4B, PDGFC, PLAU, PLOD2, PLPP3, PNMA2, PRKAR2B, PRSS23, PTGER4, PTN, PTPRE, PTPRN2, RARRES1, RGCC, RPS4Y1, S100A8, SCG5, SERPINF1,
SFN, SLC26A2, SOD2, SPINK1, SPOCK1, SRGN, TCERG1, TGFB1, THAP11, TIMP3, TM4SF1, TMEM123, TMEM158, TMEM176A, TMEM176B, TMEM45A, TNFAIP6, TNS3, VCAM1, VEGFA, YWHAE, ZFP36L1, ZNF292, ZNF395

Gene set: BRD-K49865102_PD-0325901_MCF7_24_h_0.04_um
